Organism: Homo sapiens
Source: Harmonizome dataset NIBR DRUG-seq U2OS MoA Box Gene Expression Profiles
Set type: drug perturbation
Association: gene-drug perturbation associations by differential expression of gene following drug perturbation
Measurement: gene expression by RNA-seq

Increased expression (3):
CHID1, NDUFB7, RYR2

Decreased expression (14):
NUDT4, LITAF, OXCT1, NVL, ENOPH1, SEC22C, SRP54, NCDN, NOL9, GNG12, MGAT5, CGRRF1, FAM156B, RSF1

Set: BB-89-HE42_1uM
Dose=1uM, 4-(6-bromo-1,3-benzodioxol-5-yl)-3a,4,5,9b-tetrahydro-3H-cyclopenta[c]quinoline, GPER antagonist targeting GPER1 (Novartis, 3136844)
Link: https://pubchem.ncbi.nlm.nih.gov/compound/3136844
